LJP005 BT20 24H-GSK-690693-3.33
Homo sapiens, Enrichr library LINCS L1000 Chem Pert

Set type: genes differentially expressed after treatment with a drug or compound
Resource: https://clue.io/

Up-regulated or higher (55):
OPN3, CCN2, IFITM1, MT1H, GAS6, CCDC28A, HBP1, DST, MT1F, MT1HL1, MT1X, GGH, ADH1B, SMAD3, ERBB3, TFF3, GADD45B, GLUL, NDRG2, STMN2, SOX4, STON1, SCGB1D2, CLU, PLAC8,
NPDC1, BEX1, PIK3IP1, IGFBP7, AZGP1, H2BC5, IGFBP1, CXCR4, ERBB4, TMT1A, TFF1, RAB31, MT1G, GBP2, H1-2, CTSB, THBS1, RELN, CD46, HMOX1, SELENOP, AREG, ABHD4, DEPP1, H2AC6,
TRIM22, PERP, COQ8A, KLHDC2, EGFR

Down-regulated or lower (34):
ITM2A, ODC1, S100P, ASCL1, ALOX5, ATP1B1, FASN, GPI, PGM1, MYBL2, PRPS1, PNP, TLCD3A, PAICS, CSE1L, LIMCH1, KCNJ15, PFKP, MRPS2, PFN2, DDX17, RRM2, IFIT1, CDC25A, TUBB,
POLR2I, TUBB4B, ATG3, TGFA, KLF4, ENOPH1, HSPD1, HSPA8, BZW2
